Organism: Homo sapiens
Source: BioGRID ORCS
Library: Human Improved Genome-wide Knockout CRISPR Library (CRISPRn, knockout, Cas9)
Format: Pool, negative selection
Genes scored: 17995
Analysis: MaGeCK
Hit criterion: Score.3 (FDR) < 0.05
Study: Chai AWY (2020), PMID 32990596

Hits (1033):
PPP1R8, PSMB5, CENPM, SNU13, CRCP, SMU1, SF3B5, MAD2L1, SNRPD3, KIF23, SNRPF, ATP6V0C, ABCE1, PPP2CA, SF3B3, DHDDS, PSMA6, PLK1, CDC27, NCBP2, PUF60, PHB2, UBE2C, RAN, RPS19,
SNRPD1, MFAP1, POLR2A, KIF18A, DUT, RPL13, IARS1, POLR1F, PFDN6, HSPA9, RUVBL2, RBX1, RBM10, UBR4, LSM4, DYNLRB1, ARIH1, PSMG4, CPSF3, FAU, DTL, SF1, NAA50, UBE2I, TUBB4B,
TRMT112, TUBB, POLD1, EIF1AX, CSE1L, HNRNPK, RPA3, PPIL2, BIRC5, ABCB7, PSMB3, COPS5, ANAPC10, CDC16, CKAP5, VCP, AURKB, SEC61A1, SPC24, SF3B6, CDIPT, SF3A3, UBL5, PRPF19, NIFK,
GAPDH, TUBGCP4, MEPCE, SF3B4, ARL2, XAB2, LSM7, PPWD1, BRF1, H2AC17, CCT3, POLR2F, SBDS, YRDC, RANGAP1, COPB1, PLK4, RRM1, CDK1, CRNKL1, ERH, NOP56, RPS12, INTS9, CHMP2A,
SRSF2, UBA52, WDR77, WDR74, SARS1, RPL11, RACK1, PHB1, ATP6V1A, MARS1, PFDN5, TUBA1B, KIF11, ALG2, SOD2, ESPL1, IPO13, CNOT3, LAS1L, CCNK, WDR33, GPN2, PRMT1, RPL23, SDE2,
YJU2, TOP2A, TXNL4A, SOD1, RPL36, MYC, COPA, RPL37A, DCTN5, RPL3, HYPK, WDR73, BANF1, DDX56, PRPF38A, POLR3K, GSPT1, RPS20, SNUPN, MCM7, SNRPB, U2AF1, UXT, RBM14, THOC2,
POLA2, SNRPA1, AQR, COPB2, RPS23, UBE2M, PSMB4, GINS1, RBMX, MIS12, SRP19, SUPT5H, POLR3B, CDC23, NSF, PPIL1, RTF2, TUT1, SUPT16H, EIF3B, INTS11, CLP1, EIF4A3, RPL8, PRPF4,
RAD51, NIP7, TTC27, NOP58, PSMC3, SACM1L, RPS8, MAK16, GRB2, RPS9, DDX20, TIMM13, RPS11, DDX54, NOP16, CWC22, MED20, MDN1, TONSL, POP5, CCT8, POLR2B, SKIC8, XRCC6, DKC1,
LARS1, TRAPPC3, PRPF40A, GPN1, TICRR, RCC1, PPAN, MAX, NXT1, HNRNPL, POLR1B, MAGOH, TINF2, VPS28, FBXW11, CARS1, VPS25, DMAP1, MED11, RPL27A, EFL1, ALG1, SNW1, SNF8, YARS1,
IMP3, HSCB, EIF3D, CIAO2B, NUTF2, POLR2H, MCM3AP, DIMT1, PMF1, PRIM1, CDC123, MAD2L2, OGT, WDR18, PRELID3B, PSMD6, POLR3E, CCNA2, NARS1, RBBP4, GPKOW, MRPS21, DDOST, PSMA7, CFAP298,
SNRPD2, AARS1, RPAP1, CENPA, CSNK1A1, PPP4C, SUPV3L1, NPLOC4, ATP6V1B2, UTP20, DBR1, PES1, DPAGT1, GTPBP4, NCAPD2, GINS2, KATNB1, ANAPC1, RBBP6, NUDT21, NCAPG, GTF3C1, WDR43, FARSB, CDC20,
ZNF511, VARS1, CDC7, PSMB7, IGBP1, PCNA, RBBP5, QARS1, GTF2A2, HAUS4, PRMT5, PLRG1, EIF3A, NUBP1, SS18L2, NUF2, PELO, TCP1, DYNC1H1, SART3, FBXO5, WDR75, USP39, TBCB, NAT10,
TRIM25, RFC5, TUBGCP6, LSM2, TRNT1, PHAX, CHEK1, MFN2, CTDP1, COPS8, PCBP1, PSMB1, SPC25, RPLP1, ANKLE2, RABGGTB, ANAPC2, NSL1, KCMF1, ATP6V0D1, ERCC3, PMPCB, TOP3A, PPP1CB, CDT1,
CCNC, LYRM4, RPL18, H2BC3, DYNC1I2, MED12, DCTN3, TSLIG1, RNMT, NDE1, NAA20, UBTF, RRS1, CINP, EIF3I, ACTR10, GINS4, UPF2, RPL10A, EGFR, CIAO1, VRK1, RBM17, PRPF38B, RPS3,
DHX15, PSMC4, MAT2A, GNL3, PSMA5, UPF1, RPP38, RRN3, HMGCS1, LSM5, UFD1, PSMD11, TUBGCP2, EFTUD2, PWP2, CSTF3, NRDE2, PPIL4, EXOSC9, GTF2B, ECD, UTP6, SRSF1, SYMPK, CPSF2,
PKMYT1, PRPF8, PFN1, EEF2, VPS16, RPL28, ALG13, ZPR1, PCID2, DTYMK, TYMS, DNM2, PRELID1, GTF2E1, ALDOA, NUP155, RPL18A, POLR3A, RPA1, CTCF, SNRNP25, TFIP11, LONP1, PTPN11, PSMA2,
RPS4X, SEC13, NHLRC2, PRPF31, ELOB, CMPK1, SNRNP200, EIF2B2, TSR2, EIF3J, POLR2G, PSMA3, PNPT1, SF3A1, PTPN23, METTL16, CDC37, PAFAH1B1, KDM8, MYH9, LUC7L3, SRSF6, CENPW, SSU72, STN1,
HAUS5, COPG1, CDC5L, PPP2R1A, NRF1, ARCN1, PFDN2, LIAS, EDF1, WDHD1, MCM2, EPRS1, ERCC2, TPX2, TRIAP1, ILF3, NOL7, BUB3, SNAP23, SF3B2, RPS21, ACTL6A, SNRNP40, ALYREF, CDK9,
FARSA, SRSF3, DDX10, EWSR1, RPLP2, UBE2S, SRBD1, EIF2S3, SRSF10, CHAF1B, RHEB, TRAPPC1, POLR2C, RTCB, SKP1, BCL2L1, CENPN, PTPA, CDC25A, RPL15, CLASRP, ISCU, PAK1IP1, CCT2, TAF1C,
BMS1, LCMT1, POLR2E, KAT8, NUP88, SPAG5, DDX47, MRPL10, TOPBP1, CAND1, NFRKB, RAD51C, PDCD7, ELL, PSMD14, EIF3F, KPNB1, BCAS2, DDX5, NUP85, HJURP, PCBP2, UFC1, STRAP, BUD23,
RPS13, CCT5, GUK1, EIF2S1, CCNH, CDC45, HAUS7, DHX36, PAM16, BIRC6, CFAP20, USP18, NPAT, TUBG1, GMPPB, ATP6V1E1, SMG6, XRCC5, MCM5, CHMP7, DDX41, CHERP, COPS6, INTS2, RSL1D1,
CDK12, CENPK, KNL1, TIMM17A, URI1, STX5, RFC3, RPL14, PSMD12, SON, RPS7, HARS1, PPP1R7, SRP54, PRPF3, MCM3, RACGAP1, LRPPRC, ARMC7, EXOC3, EIF2B4, VPS18, WDR48, SRSF11, PSMC6,
YAE1, RTEL1, CCAR1, NOL9, MED6, EIF6, ANAPC11, EIF2B3, METTL15, RPA2, NDOR1, SF3A2, TAF6, DHX37, RIOK2, RRM2, CTPS1, DCTN2, PRC1, TOMM22, TRIM37, DDX21, INTS6, POLR3C, EIF1,
CDK5RAP3, XRN2, RPL35, RPF2, LTO1, HNRNPU, HTATSF1, WBP11, WEE1, SAMM50, RPF1, RFC2, NEDD8, PSMD4, UTP4, POLE, ZBTB35, AAMP, H2BC9, BRF2, CCT7, TRAPPC8, SSRP1, NHP2, ALG14,
ZRSR2, LSM3, RFC4, U2AF2, SRSF7, PISD, RBM25, POLR2L, GEMIN4, SPDL1, TNPO1, NCAPG2, NLE1, RBM19, NVL, MPHOSPH10, UBE2D3, RPL6, HEATR1, NUBP2, SDAD1, ANAPC4, RPL19, NUP50, NAA15,
DEXI, PRP4K, TOE1, SRPRA, UBAP1, CTC1, H2BC4, UBE2V1, POLA1, THOC3, IPO11, MED24, MRPL34, SCGB1C1, PSMD3, SPCS3, HDAC3, JUNB, CMTR1, GGPS1, KIN, ATP6V1G1, TARS1, TEN1, HAUS3,
RNPC3, CSNK2B, PDPK1, CHMP6, SPOUT1, ELOF1, TBL3, RPL36A, DHX8, POP1, SNRNP35, RPL5, NUP133, GEMIN8, KARS1, TEX10, SNAPC3, H2BC8, WARS1, POLR1E, DHX35, INTS12, SMC5, WTAP, RARS1,
CAPZB, MTREX, UTP25, GFPT1, NEDD1, MED27, WDR82, RPS18, PPP2R2A, SIN3A, DDX1, ADAR, EXOSC3, WDR3, SMC6, MTPAP, RPS5, NDC80, AFG3L2, GTF3C4, SNAPC4, MARS2, RPLP0, TLK2, CHCHD1,
SRFBP1, COPS2, DHX9, SUGP1, OGDH, FOSL1, KRTAP5-10, RRP9, RPL27, ASCC3, POLD2, GTF2A1, ILF2, ACTR1A, TANGO6, POT1, PGGT1B, SETD1A, STAG2, HIRA, TELO2, WDR70, SFPQ, HAUS6, RNF114,
CDK11A, MAD2L1BP, DAD1, XRN1, GRPEL1, CIAO3, GPX4, MED4, SUPT4H1, MATR3, ASPM, IRF2, USPL1, GMNN, TAF1, RAC1, GPS1, CHD4, CFL1, COPS4, KRR1, SLC25A38, SLC35B1, MRPS6, NUS1,
DDX6, TTI2, DCTN6, GARS1, METAP1, COPZ1, PFDN1, SMC4, MTOR, RHOQ, CCND1, TSG101, SNAPC1, ATR, PPP1CA, RRAGA, ABCF1, POLR2I, EXOSC6, SHQ1, COG3, CRCT1, PPP1R12A, NAPA, GEMIN5,
HMMR, NOL10, EIF3L, LSM6, BCLAF1, NFKBIE, VDAC1, ETF1, PTBP1, RPP21, BRIX1, FNTB, CENPE, DNAJC9, CNIH2, SENP6, DONSON, POLR1A, UTP11, DGCR8, ZNHIT2, NCBP1, PSMD13, UBE2L3, ISY1,
SGO1, SNRNP27, DDX18, DDX51, TBCD, LAMTOR3, PHF5A, SRP72, NAA10, FDX2, RCL1, YKT6, AFG2A, ACTR2, NCAPD3, UBE2N, NRBP1, VIRMA, EXOSC7, WDR46, PRPF6, TUBGCP5, BUD31, ATP6AP2, PSMG3,
VHL, SMS, HNRNPH1, NELFB, ATP6V0B, DDX49, PDCD11, POLE2, GEMIN2, GGTLC2, NUP205, RPL13A, ANAPC5, FBXO11, EAPP, ARMC10, PRR13, NOP14, TAF1A, RPS16, NUDCD3, ICE1, PSMA4, MRPS10, THAP1,
POMP, ZNF285, POP7, TUBE1, IFITM3, ANKRD49, PSMD2, NCAPH2, RAD1, GTF2H4, NUP153, KANSL3, CTNNBL1, GTF3C5, ARHGAP29, MRGBP, HCFC1, SKA2, PCM1, UBA1, ATP2A2, ZNF407, TUBA1C, CLNS1A, LARP7,
ZNF706, RNF20, ENO1, DNAJC17, BNIP3, NUDC, UBA5, CDC73, NOC4L, MCM6, NKAP, RAE1, COG1, TTC1, NOL6, LSM11, POLR2M, SAE1, MED28, SLU7, DDB1, PSMB2, CRLS1, METTL14, MMS19,
TRAPPC5, LIN7C, CSDE1, USP37, PSMA1, TIPARP, NOP2, RRP1, FNBP4, RBMXL1, RNGTT, RNPS1, SEC63, CCT6A, TVP23C, BYSL, DHX29, TRIM28, INTS3, KANSL2, RPS14, TRIR, EXOSC2, PMF1-BGLAP, POLR1C,
CHAF1A, VTI1B, ING3, SUPT6H, CCDC59, NOC2L, RPS6, KRTAP5-6, COPE, LEMD2, TIMM10, CLTC, ENY2, RPL23A, MRPL9, CENPC, GRWD1, TCOF1, TIMM8A, TP53RK, ACTR8, RPL4, WDR83, CEP295, TIAL1,
AIFM1, TRAPPC11, INTS4, UTP18, RPL30, DARS1, SCFD1, ATXN10, USP7, AP1S2, OPA1, NSA2, HINFP, GNB1L, MRPL43, FKBP1A, TTC4, ZNF207, HNRNPM, NAPG, MPHOSPH8, TIMELESS, RPL26, RPL31, TUBA3D,
WDR36, TXNL4B, DCP2, CHCHD4, VBP1, POLR3F, PPP2R5E, MED17, GNAQ, RPS24, THOC5, YEATS4, SRP9, PIK3CA, EIF4E, MRPL51, H3-4, GEMIN7, MRPL36, WDR12, NELFCD, MED31, BRD8, CEP44, CDC26,
TMEM230, SKA3, DNMT1, DNAJA3, SAP18, EIF4E2, TMA16, RPS15, ACTR6, MPRIP, ATP5MG, MVK, TAF1B, TRPM7, TGS1, HNRNPA2B1, CHCHD3, STT3A, TRMT5, PGS1, LDHA, SASS6, GTF2E2, UTP15, RPAP3,
RPL17, ATP6V1C1, RPS28, RPL34, RPSA, MTBP, ELOC, EIF3CL

Screen: Cell-essential genes in ORL-195
Authors screened for genes whose KO resulted in decreased fitness in this oral squamous carcinoma cell line
Cells: ORL-195 (Oral Squamous Cell Carcinoma Cell Line)
Setup: Timecourse, 18 Days
Phenotype: cell proliferation
